Set: CMAHP KO mouse GSE59964 sample 2448
Species: Mus musculus
Database: Enrichr library Gene Perturbations from GEO
Study: GSE59964
Set type: genes differentially expressed after knockdown, knockout, mutation or overexpression of the named gene
Resource: http://www.ncbi.nlm.nih.gov/geo/

Up-regulated or higher (310):
Mrpl36, Cox20, Rdh7, Igf1, Sult1a1, Arrdc2, Nenf, Rpl5, H2-M3, Mea1, Scarb2, Mx2, Cyria, Nlrc5, Gadd45a, Itgb5, Iba57, Psmb10, Adipor2, BC031181, Rps10, Bop1, Arhgef19, Pgls, Atp5mg,
Ifit2, Bmx, Tmem205, H2-DMa, Mrps21, Ahsg, Cd14, Mkln1, Bik, Phf11d, Zfp35, Cyb5a, Bgn, Nfil3, C1qc, Nop10, Gbp2, Cmpk2, Lipo1, Bdh2, Ndufa1, Tgfbi, Gbp7, Eif2ak2, Slc50a1,
Inmt, Plekhb1, Atp10d, Dhx58, Sec63, Chst7, Fkbp5, Psmb9, Cd74, Oard1, Adh1, Pgm2, C8b, Igtp, Med18, H2-Eb1, Prr3, Prcp, Creld2, Gvin1, Irgm1, Sertad1, Irgq, Snap29, Ccl9,
Coro1a, Ndrg2, Bloc1s1, Serinc3, Lrp11, Isg15, Srr, Rpl35a, Cxcl9, Ppat, C1qa, Psmd8, Vtn, Nudt7, Sqle, Idnk, St7l, Rbm43, H3c6, Mkks, Snx11, Cpq, Lad1, Gclm, Laptm5,
Zfp609, Ptma, C8g, Timm10, Hps6, H2-T23, Dkk3, Ahsa1, Stat1, Rpl27, Klhl6, Slamf9, Arhgef3, Ccdc107, Tpm2, Tmem177, Cd52, Ndufb4, Tssk2, Blvrb, Amigo1, Hspa5, Cops5, Oasl1, Ifi27,
Cd274, Rbm38, Thbs2, Parp14, Psmb6, Atp5f1a, Itih4, Gm4956, St3gal5, Xdh, Med28, Ifi27l2a, Cuedc2, Pld4, Tmem254, Bcl6, Ifit3, Huwe1, Tnfsf13b, Gchfr, Zfp2, Mpc2, Eda2r, Alox5ap, Ly6a,
Sdhaf1, Ndufb5, Vcam1, Prxl2a, Eci2, Ecsit, H2-Q7, Usp18, Abi1, Slirp, Thrsp, Eef1akmt1, Id1, Bst2, Gnmt, Anapc16, Tmem128, Fzd6, Hacd1, Mrpl16, Slco2b1, Itpk1, Ly86, Aoah, Lrrc75a,
Urah, Plac9, Osmr, Pdzrn3, Reep6, Rtcb, Oasl2, Sf3b6, Lst1, Fancl, Nnmt, Stat2, Casp1, Lsm10, Mdk, Sack1g, Pus3, Art4, Fcgr4, Hmox1, Rpl10, Cyp4v3, S100a13, Nudt6, Tor3a,
Trap1, Zbtb22, Ppp1r1b, Cnn3, Gfer, Acin1, Nup62, Ndufb11b, Thap4, Dctpp1, Atg12, Rarres2, Ift20, Ly6e, H2-Ab1, Klhdc3, Irf7, Acot1, Ogn, Rrp12, Arpc5l, Psmd14, Pmvk, Olfml3, Lgals3bp,
Tap1, Nudt19, Tap2, Aven, Nt5e, Entpd4, Ifitm3, Cdkal1, Gsta3, Rsad2, Prdx5, H2bc4, Adamtsl2, Tpt1, Dhrs4, Rtn4ip1, Fcer1g, Csprs, Mgst1, C1qb, Cxcl10, Irgm2, Tfe3, Trf, Ebpl,
H4c9, H2-Q1, AI314180, Il33, Hsd11b1, Nit1, Zfp654, Fmo5, Serpinf1, Ang, Irf9, Gng5, Me1, Uqcrb, Nop9, Ogfr, Apoc1, Hps5, C4b, Selenop, Psenen, P2ry1, Cyp2e1, Sel1l, Slc25a20,
Apol9b, Rorc, Mvb12a, Timm8a1, Hsd17b12, Erf, Agtrap, Pafah1b1, Ccl4, Lrg1, Slc29a1, Ecm1, Zfas1, Ms4a7, Pheta1, Tmem183a, Tmem176b, Abca8a, Lsm5, Htatip2, Hp, Gbp10, Ddx3y, Mgp, Tcf21,
Arhgap30, C3, Olfml1, Sharpin, Mrps28, Trim21, Cfi, Uba7, Lman1, Cldn7

Down-regulated or lower (290):
Abca2 Abcc3 Abcd4 Abhd4 Acot7 Acsl1 Acvr2b Adap2 Adcy6 Adgrg3 Ago4 Ahdc1 AI846148 AI987944 Alas2 Angptl2 Ankrd49 Anks1 Anpep Apbb2 App Appbp2 Appl2 Aqp4 Arap3
Arhgap27 Atosb Atp6v1a Atp6v1c2 Atxn1 B3galnt1 Bach1 Bcam Bex4 Brd9 Brwd1 Ca14 Ca2 Calr Capg Carm1 Cbr1 Cbx7 Cd59b Cdk12 Cdkn1b Ceacam1 Cemip2 Cfd Chd4
Chst3 Chuk Ciart Cib2 Cirbp Cish Col15a1 Col1a1 Col4a1 Crtc3 Cryab Cyp2s1 Dag1 Dbp Ddx5 Ddx6 Dele1 Depp1 Diaph1 Dido1 Dnajc5 Dot1l Dpp4 Dtx3 Dusp1
Eef2 Efna5 Eif4ebp2 Ell Elovl6 Enpp4 Eps15l1 Erdr1x Erich5 Ermard Espn Exoc2 Exosc10 Ezh2 Fam222b Fbrsl1 Fbxo21 Rufy3 Gabpb2 Gadd45g Ganc Glud1 Gpat3 Gpd2 Gprasp1
Gsta4 Gstm2 Gtf3c2 Gtpbp2 Gucd1 H1f2 Hacd4 Hba-a1 Hdac11 Hdc Hnrnpl Hsd3b2 Hspa1a Hykk Ide Idh1 Ids Igfbp5 Il1r1 Iqgap1 Irs2 Irx3 Itprip Ivns1abp Kansl3
Kdm6a Kif3a Kifc2 Klf10 Klf13 Klf9 Kmt2b Kyat3 Lamc1 Ldb2 Letmd1 Lipa Lpin1 Lpin2 Luc7l2 Lzts3 Mapk11 Marchf6 Marf1 Mbnl1 Mettl2 Mfsd11 Miga2 Mindy2 Mllt3
Mme Msn Mt1 Mtmr11 Mtor Myh10 Myo10 Mysm1 Ndufa10 Nek8 Nfatc3 Nfe2l2 Nipsnap2 Nmrk1 Noct Nr1d1 Nr2f2 Nsd1 Ntn5 Ocrl Or11h23 Or14c46 Oxct1 P3h2 Palld
Pals1 Pbk Pcdh17 Pde1a Pdk2 Pdk4 Per1 Pgap2 Phgdh Pi4kb Pim3 Pip5k1a Plekhg3 Plk3 Porcn Pou5f1 Pou6f1 Ppargc1a Prkaa2 Prxl2b Psca Rab11fip3 Rab12 Rab22a Rapgef5
Rasa1 Rb1 Rbms3 Rhbdd1 Zfp36 Rnf216 Rps25 Rsf1 Setd4 Sap130 Sgk1 Sgms1 Sh3bgrl3 Slc12a3 Slc22a7 Slc25a30 Slc25a36 Slc26a6 Slc43a2 Slc4a3 Slc5a6 Slc6a19 Slc7a7 Slc7a8 Slc9a8
Slx4ip Smg1 Snca Socs2 Sod3 Sptbn1 Srsf5 Ssh3 Stk3 Strn4 Syne1 Tardbp Tbc1d20 Tbxas1 Tdpoz2 Thsd4 Tle2 Tmc4 Tmem131 Tmem198b Tmem259 Tmem267 Tmem63b Tmem86a Tmem86b
Tmem94 Tns2 Tob2 Tpcn2 Trim2 Trip10 Trp53 Trp53inp2 Ttc14 Txnrd3 Ube2o Ugt1a10 Ulk1 Upk3b Usp2 Vamp7 Vezt Vgll4 Wasf2 Wdfy3 Wdr13 Wfs1 Wnk1 Wsb1 Zc3h13
Zcchc9 Zdhhc17 Zdhhc21 Zer1 Zfp157 Zfp292 Zfp553 Zfp653 Zfp655 Zfp692 Zfp871 Zkscan4 Zmiz1 Zmynd8 Zxda
